Set: CPC005 HA1E 24H-bmy 45778-10.0
Species: Homo sapiens
Database: Enrichr library LINCS L1000 Chem Pert
Set type: genes differentially expressed after treatment with a drug or compound
Resource: https://clue.io/

Up-regulated or higher (88):
- AGFG2 (ArfGAP with FG repeats 2)
- KLHL26 (kelch like family member 26)
- AKAP13 (A-kinase anchoring protein 13)
- ANXA2P1 (annexin A2 pseudogene 1)
- KCNK5 (potassium two pore domain channel subfamily K member 5)
- CASKIN2 (CASK interacting protein 2)
- HDGFL3 (HDGF like 3)
- SMC1A (structural maintenance of chromosomes 1A)
- AFF1 (ALF transcription elongation factor 1)
- BHLHE40 (basic helix-loop-helix family member e40)
- CTF1 (cardiotrophin 1)
- ANXA2P2 (annexin A2 pseudogene 2)
- PLPBP (pyridoxal phosphate binding protein)
- SCCPDH (saccharopine dehydrogenase (putative))
- NUBP2 (NUBP iron-sulfur cluster assembly factor 2, cytosolic)
- C12orf43 (chromosome 12 open reading frame 43)
- TRAP1 (TNF receptor associated protein 1)
- ENPP1 (ectonucleotide pyrophosphatase/phosphodiesterase 1)
- ST6GALNAC2 (ST6 N-acetylgalactosaminide alpha-2,6-sialyltransferase 2)
- CCL19 (C-C motif chemokine ligand 19)
- C6orf62 (chromosome 6 open reading frame 62)
- CRB1 (crumbs cell polarity complex component 1)
- DYNLT3 (dynein light chain Tctex-type 3)
- TATDN2 (TatD DNase domain containing 2)
- DDX18 (DEAD-box helicase 18)
- ABI2 (abl interactor 2)
- H2BC12 (H2B clustered histone 12)
- CRELD2 (CRELD disulfide isomerase 2)
- ATP2A3 (ATPase sarcoplasmic/endoplasmic reticulum Ca2+ transporting 3)
- CCDC144A (coiled-coil domain containing 144A)
- MBNL2 (muscleblind like splicing regulator 2)
- ALG8 (ALG8 alpha-1,3-glucosyltransferase)
- PTK2B (protein tyrosine kinase 2 beta)
- B3GALT1 (beta-1,3-galactosyltransferase 1)
- LOXL1 (lysyl oxidase like 1)
- SPACA9 (sperm acrosome associated 9)
- CDC14B (cell division cycle 14B)
- HHLA1 (HHLA1 neighbor of OC90)
- EP300 (EP300 lysine acetyltransferase)
- CENPN (centromere protein N)
- IL17RC (interleukin 17 receptor C)
- ERLIN1 (ER lipid raft associated 1)
- HGD (homogentisate 1,2-dioxygenase)
- GAPDH (glyceraldehyde-3-phosphate dehydrogenase)
- MELK (maternal embryonic leucine zipper kinase)
- NCR1 (natural cytotoxicity triggering receptor 1)
- PMAIP1 (phorbol-12-myristate-13-acetate-induced protein 1)
- GPRASP3 (G protein-coupled receptor associated sorting protein family member 3)
- ATG12 (autophagy related 12)
- PLS1 (plastin 1)
- CAPN11 (calpain 11)
- APMAP (adipocyte plasma membrane associated protein)
- LIMK2 (LIM domain kinase 2)
- CDHR1 (cadherin related family member 1)
- ZNF787 (zinc finger protein 787)
- INVS (inversin)
- DDX19A (DEAD-box helicase 19A)
- AMZ2 (archaelysin family metallopeptidase 2)
- FOXG1 (forkhead box G1)
- FZR1 (fizzy and cell division cycle 20 related 1)
- IGHM (immunoglobulin heavy constant mu)
- WASHC3 (WASH complex subunit 3)
- ATP6V0A1 (ATPase H+ transporting V0 subunit a1)
- LMX1B (LIM homeobox transcription factor 1 beta)
- ALDOB (aldolase, fructose-bisphosphate B)
- FBXO24 (F-box protein 24)
- HADHA (hydroxyacyl-CoA dehydrogenase trifunctional multienzyme complex subunit alpha)
- PID1 (phosphotyrosine interaction domain containing 1)
- H2AC11 (H2A clustered histone 11)
- ATP6V1C1 (ATPase H+ transporting V1 subunit C1)
- CACNA1G (calcium voltage-gated channel subunit alpha1 G)
- AKAP9 (A-kinase anchoring protein 9)
- INO80B (INO80 complex subunit B)
- MCOLN1 (mucolipin TRP cation channel 1)
- COL1A1 (collagen type I alpha 1 chain)
- ZNF287 (zinc finger protein 287)
- ARF6 (ARF GTPase 6)
- AKT3 (AKT serine/threonine kinase 3)
- CD93 (CD93 molecule)
- HTR5A (5-hydroxytryptamine receptor 5A)
- CD33 (CD33 molecule)
- PKP3 (plakophilin 3)
- KCNH6 (potassium voltage-gated channel subfamily H member 6)
- ACTL7A (actin like 7A)
- MAPRE3 (microtubule associated protein RP/EB family member 3)
- EIF3A (eukaryotic translation initiation factor 3 subunit A)
- TMEM258 (transmembrane protein 258)
- HSPH1 (heat shock protein family H (Hsp110) member 1)

Down-regulated or lower (70):
ACKR1 AKT1 ALPK1 ARHGAP33 ARID5B ARL4D ARRB2 ASF1B ATF7IP ATXN2L BECN1 BRD4 BZW1 CACNB1 CALD1 CAPN10 CCNC CD24 CHD7 COX7C CPA2 CTRL DCAF8 DHRS2 DNAH17
DNAH9 DPT EIF5A EXO5 FAIM FZD1 GADD45B GAPDH GART GULP1 HBB HMGCS1 IKBKE LDAH MYO10 NOTCH1 NPR2 NQO2 OGFRL1 P4HA2 PLP1 PLSCR2 PLSCR4 PLXDC1 PLXNA1
PODXL PRDX6 REX1BD RFPL2 RNASEH2A RPL18 SERPINB3 SIKE1 SLC22A1 SLC38A6 SLC3A2 SPAG7 SPPL2B SQLE SSTR3 STAMBP TMED10 TMEM131L TSKU XBP1
